Organism: Homo sapiens
Source: Enrichr library LINCS L1000 Chem Pert
Set type: genes differentially expressed after treatment with a drug or compound
Resource: https://clue.io/

Up-regulated or higher (14):
ERG28, PWP1, METTL4, ADH5, C5, FBXO9, DKFZP434A062, XK, ZNF839, CFAP68, SNCA, CASKIN2, IL22RA1, IPO7

Down-regulated or lower (8):
ECEL1, GPRASP3, ARHGAP25, CDK10, DSN1, HNRNPH2, ANGPT2, ATRX

Gene set: CPC005 MCF7 24H-gsk-3 inhibitor ii-10.0
